Organism: Homo sapiens
Source: Enrichr library Drug Perturbations from GEO 2014
Set type: genes differentially expressed after treatment with a drug or compound
Resource: http://www.ncbi.nlm.nih.gov/geo/

Up-regulated or higher (130):
- ABCF2A
- ABHD2A
- ALPI (alkaline phosphatase, intestinal)
- ANKRD9 (ankyrin repeat domain 9)
- ANXA2A
- ANXA4 (annexin A4)
- ARHGAP12B
- ARR3A
- ATP2A2B
- BDNF (brain derived neurotrophic factor)
- CA2 (carbonic anhydrase 2)
- CABP5B
- CAMK1GA
- CBSB
- CFAP298 (cilia and flagella associated protein 298)
- CLDN1 (claudin 1)
- CMPK1 (cytidine/uridine monophosphate kinase 1)
- COQ10B (coenzyme Q10B)
- CRY-DASH
- CRY1B
- CRY3
- CRY5
- CSNK1DA
- CSNK1G2B
- DDIT4 (DNA damage inducible transcript 4)
- DHRS12 (dehydrogenase/reductase 12)
- DHRS13A.2
- DSC2L
- DSG2 (desmoglein 2)
- EIF4A1A
- ETF1 (eukaryotic translation termination factor 1)
- FAM107B (family with sequence similarity 107 member B)
- FKBP5 (FKBP prolyl isomerase 5)
- FOXG1 (forkhead box G1)
- GBP
- GNRH2 (gonadotropin releasing hormone 2)
- GUCA1C (guanylate cyclase activator 1C)
- HIG1
- HISTH1L
- HMGB3B
- HNRNPA1 (heterogeneous nuclear ribonucleoprotein A1)
- HSD17B12A
- HSF2 (heat shock transcription factor 2)
- HSP90AA1 (heat shock protein 90 alpha family class A member 1)
- HSPB6 (heat shock protein family B (small) member 6)
- HSPD1 (heat shock protein family D (Hsp60) member 1)
- ITM2CB
- ITPKCB
- IVNS1ABPB
- KCNB2 (potassium voltage-gated channel subfamily B member 2)
- KLC1B
- KLF9 (KLF transcription factor 9)
- KLHL17 (kelch like family member 17)
- LACTBL1A
- LIPG (lipase G, endothelial type)
- LOC100537662
- LOC556764
- LOC559664
- LOC560773
- LOC561086
- LOC567909
- LOC569866
- MAT2AA
- MCM2 (minichromosome maintenance complex component 2)
- MCM4 (minichromosome maintenance complex component 4)
- MID1IP1L
- MPP6A
- MTHFD2 (methylenetetrahydrofolate dehydrogenase (NADP+ dependent) 2, methenyltetrahydrofolate cyclohydrolase)
- MYCH
- MYO3A (myosin IIIA)
- NCALDA
- NCAM2 (neural cell adhesion molecule 2)
- NFIL3-6
- NME2A
- NR4A1 (nuclear receptor subfamily 4 group A member 1)
- OAZ2B
- ODC1 (ornithine decarboxylase 1)
- PDE6C (phosphodiesterase 6C)
- PER2 (period circadian regulator 2)
- PFKFB4L
- PGP (phosphoglycolate phosphatase)
- PIK3R3A
- PKP3 (plakophilin 3)
- PPA1A
- PPARGC1B (PPARG coactivator 1 beta)
- PRELID3B (PRELI domain containing 3B)
- PTPN11B
- RLN3A
- RNASEH2B (ribonuclease H2 subunit B)
- RPE65A
- SB:CB98
- SCEL (sciellin)
- SH3GL2 (SH3 domain containing GRB2 like 2, endophilin A1)
- SI:CH211-284A13.1
- SI:DKEY-11E23.5
- SI:DKEY-7C18.24
- SI:DKEYP-113D7.4
- SLC16A3 (solute carrier family 16 member 3)
- SLC16A9B
- SLC25A25A
- SLC25A33 (solute carrier family 25 member 33)
- SLC3A2B
- SNRNP40 (small nuclear ribonucleoprotein U5 subunit 40)
- SPAG1A
- SPTSSA (serine palmitoyltransferase small subunit A)
- SRSF5A
- STK40 (serine/threonine kinase 40)
- TEFA
- TENT5C (terminal nucleotidyltransferase 5C)
- TIMM17A (translocase of inner mitochondrial membrane 17A)
- TMEM106BA
- TRIT1 (tRNA isopentenyltransferase 1)
- UBAP1 (ubiquitin associated protein 1)
- UCP2 (uncoupling protein 2)
- ULK1B
- WDR76 (WD repeat domain 76)
- WU:FA99E11
- WU:FB09H12
- WU:FB10H06
- WU:FB51H06
- WU:FB82F02
- WU:FJ19D05
- WU:FJ21F03
- WU:FJ61B10
- WU:FJ66C07
- WU:FJ81C05
- WU:FJ84D10
- XPC (XPC complex subunit, DNA damage recognition and repair factor)
- ZGC
- ZNF395B

Down-regulated or lower (174):
TBC1D17, ZFYVE1, NFIL3-5, SERPINF2A, APOM, IRBP, PLA2G15, VTNB, CADM3, CDH2, APOBA, SI:DKEY-14D8.6, ELA2L, FTCD, SERAC1, SERPINC1, CC2D1B, FBXO32, TRA2B, TBC1D15, NFKB2, SOCS3B, XPA, LOC560805, LOC568900,
NIPSNAP3B, WU:FD13B08, NDRG1A, LONP2, RGMD, TSC1A, AMBP, CPA5, SERPINA1L, PDCD4B, LOC100150412, APLP2, NEUROD1, ANKRD12, CASK, CTGFA, RBMX, DNAJB1B, ARNTL1A, WDR45, STK11IP, ADIPOR2, WU:FJ15C09, HP, SLC25A22,
CALCOCO1, CFHR4, NPEPPS, WU:FJ82H06, CHIA, RANBP9, PCMTD1, ALG1, CRP3, WU:FB92G10, PCDH1, IGF2BP2B, KDM4B, SI:CH73-248E21.4, MEMO1, ZGC, SSH2A, WU:FB68B01, CHD7, CRP, WU:FJ15C08, SLCO1D1, FGG, WU:FA14C03, CRTAC1A,
SLC40A1, SI:DKEY-52K20.7, OPN1MW, USP44, DPYDB, ELANE, ELOA, SI:CH211-93F2.1, ELOVL4B, FABP1B.1, NR3C1, PTTG1IPB, GNAT1, SHBG, WU:FD11B07, CHD2, SB:CB118, YPEL3, ELA3L, USP42, IFI30, ITIH2, LOC793448, PPIFA, UBE2Q1,
FAM222A, WU:FB98D04, SOUL4, TRIM63, LOC797428, IM, WU:FE14D02, LOC796447, CYP24A1, MINDY1, SLC25A48, LOC100006895, SLC15A4, LOC100003259, AMPD3B, UOX, HBBE2, LOC562449, MXD4, CASP9, MYOG, HBP1, NDRG1B, PLG, DESI1B,
TRIM55B, SAMSN1A, SI:DKEYP-73D8.9, CES3, KLF2A, SI:CH211-251P5.5, SI:DKEY-21N12.1, PCBD1, GAB1, CRIM1, NBR1, MYL7, WU:FB66G08, BAZ2A, HSPA1A, WU:FB51F10, UBL7, APOBB, UBB, FTSJ1, LOC402804, LCTLA, CMLC1, GNGT2A, HBEGFA,
C9, THRAA, APOA4, MMRN2A, LYRM5A, RRAGC, SI:CH211-202A12.4, NR0B2A, CPB1, SERPINH1, GNGT1, QSOX1, DNAJB1A, POLR1A, CRY4, IGFBP1B, WU:FJ55B04, GRN1, CELP, GRHPRB, SOCS1A, WU:FD51A05, SEPT4A, SMTNB

Set: fluoxetine danio rerio gpl1319 gse31712 chdir
Study: GSE31712
